Organism: Homo sapiens
Source: Harmonizome dataset Carcinogenome Chemical Perturbation Carcinogenicity Signatures
Set type: small molecule perturbation
Association: gene-small molecule perturbation associations by differential expression of gene following small molecule perturbation
Measurement: gene expression by L1000 assay

Increased expression (42):
- SLC37A4 (solute carrier family 37 member 4)
- CCL2 (C-C motif chemokine ligand 2)
- CERK (ceramide kinase)
- DNAJB2 (DnaJ heat shock protein family (Hsp40) member B2)
- TGFB3 (transforming growth factor beta 3)
- FCHO1 (FCH and mu domain containing endocytic adaptor 1)
- TXNL4B (thioredoxin like 4B)
- SLC25A13 (solute carrier family 25 member 13)
- UGDH (UDP-glucose 6-dehydrogenase)
- GET1 (guided entry of tail-anchored proteins factor 1)
- ST3GAL5 (ST3 beta-galactoside alpha-2,3-sialyltransferase 5)
- DFFA (DNA fragmentation factor subunit alpha)
- FSD1 (fibronectin type III and SPRY domain containing 1)
- ANAPC2 (anaphase promoting complex subunit 2)
- TBC1D31 (TBC1 domain family member 31)
- MMP2 (matrix metallopeptidase 2)
- HHLA2 (HHLA2 member of B7 family)
- PSMD10 (proteasome 26S subunit, non-ATPase 10)
- INPP4B (inositol polyphosphate-4-phosphatase type II B)
- P3H2 (prolyl 3-hydroxylase 2)
- CDC37 (cell division cycle 37, HSP90 cochaperone)
- NTF3 (neurotrophin 3)
- CNPY3-GNMT (CNPY3-GNMT readthrough)
- P2RY14 (purinergic receptor P2Y14)
- CPSF4 (cleavage and polyadenylation specific factor 4)
- LPCAT1 (lysophosphatidylcholine acyltransferase 1)
- PYY (peptide YY)
- MTRR (5-methyltetrahydrofolate-homocysteine methyltransferase reductase)
- BTK (Bruton tyrosine kinase)
- PRPF31 (pre-mRNA processing factor 31)
- GCG (glucagon)
- ABHD17A (abhydrolase domain containing 17A, depalmitoylase)
- ZG16 (zymogen granule protein 16)
- HABP2 (hyaluronan binding protein 2)
- GUCA2B (guanylate cyclase activator 2B)
- TK1 (thymidine kinase 1)
- NOL11 (nucleolar protein 11)
- PEX14 (peroxisomal biogenesis factor 14)
- PRPSAP2 (phosphoribosyl pyrophosphate synthetase associated protein 2)
- CASP5 (caspase 5)
- C5 (complement C5)
- SLC26A3 (solute carrier family 26 member 3)

Decreased expression (27):
- LAP3 (leucine aminopeptidase 3)
- NGRN (neugrin, neurite outgrowth associated)
- PCNA (proliferating cell nuclear antigen)
- NUP93 (nucleoporin 93)
- TIMM9 (translocase of inner mitochondrial membrane 9)
- STXBP2 (syntaxin binding protein 2)
- TCERG1 (transcription elongation regulator 1)
- HEATR1 (HEAT repeat containing 1)
- MSMO1 (methylsterol monooxygenase 1)
- MAPKAPK3 (MAPK activated protein kinase 3)
- AXIN1 (axin 1)
- ATP6V0B (ATPase H+ transporting V0 subunit b)
- RNF4 (ring finger protein 4)
- DDRGK1 (DDRGK domain containing 1)
- SH3D19 (SH3 domain containing 19)
- COX5A (cytochrome c oxidase subunit 5A)
- GNG5 (G protein subunit gamma 5)
- MSN (moesin)
- LAMC2 (laminin subunit gamma 2)
- LRPAP1 (LDL receptor related protein associated protein 1)
- TES (testin LIM domain protein)
- VAT1 (vesicle amine transport 1)
- TM9SF2 (transmembrane 9 superfamily member 2)
- DDX42 (DEAD-box helicase 42)
- CNIH1 (cornichon family member 1)
- PANK2 (pantothenate kinase 2)
- EIF4EBP3 (eukaryotic translation initiation factor 4E binding protein 3)

Set: CRCGN017_MCF10A.TP53.M_24H:P17
ifosfamide 33.73 um perturbation at 24 h in MCF10A.TP53.M (Carcinogenome)
